Gene set: AA-98-FJ71_1uM
Species: Homo sapiens
Database: Harmonizome dataset NIBR DRUG-seq U2OS MoA Box Gene Expression Profiles
Description: Dose=1uM, Anisindione, gamma carboxylation inhibitor targeting GGCX (Novartis, 2197)
Link: https://pubchem.ncbi.nlm.nih.gov/compound/2197
Set type: drug perturbation
Association: gene-drug perturbation associations by differential expression of gene following drug perturbation
Measurement: gene expression by RNA-seq

Increased expression (5):
APRT, CSNK2B, ROMO1, SHISA7, RPL37

Decreased expression (1):
- RBM19 (RNA binding motif protein 19)
